Organism: Homo sapiens
Source: Enrichr library LINCS L1000 Chem Pert
Set type: genes differentially expressed after treatment with a drug or compound
Resource: https://clue.io/

Up-regulated or higher (60):
AASS ADAMTS8 ADH5 APEH APIP ASRGL1 ATP6V0E1 CAPRIN1 DPF2 EDA2R EIF2B3 EPCAM ERAL1 ERC2 GADD45B GHR GPRASP3 GRID2 GRN IDH3A KAZALD1 MTMR7 NRF1 NRTN P2RY14
P2RY2 PLOD2 PLP1 PLXDC1 PLXNA1 PODXL POLR3F POP5 PPP2R5D RBCK1 RBM15B RFPL2 RFX1 RGS5 RIMS2 RNASEH2A RPL18 RPL31 RRP8 SIKE1 SLC22A1 SLC2A6 SLC38A6 SLC3A2 SNCA
SOD2 SPINK2 SPN SPPL2B SQLE SRC SRGN SRPK3 SSTR3 STX1A

Down-regulated or lower (6):
- BHMT2 (betaine--homocysteine S-methyltransferase 2)
- CLINT1 (clathrin interactor 1)
- ITGB5 (integrin subunit beta 5)
- OXCT1 (3-oxoacid CoA-transferase 1)
- ZNF10 (zinc finger protein 10)
- ZNF862 (zinc finger protein 862)

Gene set: CPC004 VCAP 24H-bithionate sodium-10.0
